Losartan-1000 mg/kg in Water-Rat-Heart-3d
Rattus norvegicus, Enrichr library DrugMatrix

Set type: genes differentially expressed in rat or human cells and tissues after a compound
Resource: https://ntp.niehs.nih.gov/drugmatrix/

Up-regulated or higher (305):
Abi3bp, Abra, Acaa2, Acadl, Acadm, Acads, Acat1, Adamts9, Adora3, Ahdc1, Ak3, Akap17a, Akr1a1, Akt1, Anapc2, Anpep, Ap2m1, Apoo, Arap1, Arl2bp, Arrdc2, Asb8, Atf3, Atp1b1, Atp5mc1,
Atp5mf, Atp6v0e2, B3galnt1, Babam2, Bag3, Bckdhb, Bola1, C1qb, Calm2, Camk1, Camk2n1, Capg, Ccdc80, Ccl5, Ccnd2, Ccng1, Cd74, Cdkn1a, Cebpd, Chchd3, Chkb, Chrac1, Cidea, Cisd2, Ckm,
Clpx, Cog2, Cops4, Coq3, Cox18, Cox6a2, Cox7b, Cox8b, Cpt1b, Cpt2, Crat, Cs, Csnk1d, Ctla2a, Ctsh, Cul5, Cyp26b1, Cyp4b1, Cyp8b1, Dab2ip, Ddx24, Decr1, Depp1, Dhrs7c, Dkk3,
Doc2g, Dsp, Dusp11, Dyrk2, Ece1, Eef2, Efr3a, Ehd2, Eif2s1, Eif4a1, Eif4g2, Eif5b-ps1, Enc1, Ephx2, Esam, Fabp4, Fahd2a, Fam107a, Fam120a, Fbxw5, Fh, Fhl1, Fitm1, Fitm2, Fkbp5,
Folr1, Fyttd1, Glod5, Glul, Gpihbp1, Gstp1, Hadh, Hadhb, Hectd1, Herpud1, Hprt1, Hrc, Hspb7, Htra3, Ibsp, Ifngr1, Ifrd1, Igfbp3, Igfbp5, Inha, Ints14, Irf2bpl, Irf7, Itga7, Jam2,
Jtb, Kat2b, Kcnt1, Kdelr1, Khdc4, Klf4, Klf9, Klhl5, Kmt2b, Kmt5a, Lamb1, Laptm4b, Ldhal1, Ldhb, Lgals3, Lmcd1, Lmod2, LOC100125365, LOC120101643, Lrg1, Ltap1, Lyve1, Man1c1, Mdh2, Me3,
Med1, Mfn2, Mgp, Mif, Mlycd, Mrpl11, Mrps15, Msl3, Mtus1, Mxd4, Mybpc3, Myh11, Mylk3, Ndufa3, Ndufa5, Ndufaf8, Ndufb7, Ndufb8, Ndufs6, Ndufv2, Nfib, Nisch, Nlgn2, Nnt, Nomo1,
Nop53, Npepl1, Nr0b2, Nrbp2, Nudt4, Oaf, Obscn, Palm2akap2, Pccb, Pdcd6, Pde4dip, Pdk1, Pdk4, Pdlim1, Pdlim3, Per1, Pfdn5, Pgp, Phldb1, Plaat3, Plat, Plcg1, Plpp3, Plpp7, Pnpla2,
Ppfibp1, Ppp1cb, Ppp1r3c, Psma5, Psmb3, Psmb7, Psmd2, Psme1, Psme4, Ptp4a3, Pts, Pxmp4, Qki, Rac1, Rack1, Raly, Ramp2, Rapgef5, Rbis, Rbpms, Resf1, Retsat, Rnaset2, Rnf217, Rnps1,
Rpl10a, Rpl12, Rpl32, Rpl6, Rps10, Rps11, Rps15, Rps17, Rps19, Rps3a, Rps5, Rps6, Rps8, Rpsa, Rsl1d1, S100a9, Samm50, Scn7a, Selenbp1, Selenof, Selenow, Septin9, Serping1, Sertad1, Sesn1,
Shank3, Sik1, Slc25a3, Slc4a1ap, Slc7a6, Slco2b1, Smad5, Smpd1, Smtn, Son, Sorbs1, Sparc, Sparcl1, Spink8, Spop, Spsb1, Sptbn1, Stat3, Stk10, Stmn1, Strip1, Stt3b, Stx4, Sult1a1, Sumo3,
Tcf4, Tfam, Tgm2, Tgoln2, Timp2, Tle5, Tln1, Tmed2, Tmed9, Tmem252, Tmem82, Tnfsf12, Tns1, Tob2, Tpm1, Trappc6a, Tspan3, Txlnb, Txnip, Ubqln4, Ucp2, Urod, Use1, Vdac2, Vdac3,
Vwf, Wbp1l, Ybx1, Ythdf1, Zfp219

Down-regulated or lower (295):
Bzw2 Tcp1 Ldha Snrpb Pgam1 Hmgb2 Cpeb4 Ubl4a Hibadh Dstn Hspa5 Vegfa Dusp7 Anp32e Dst Kcnk3 Casq2 Ccdc47 Nfe2l2 Wsb2 Cox5a Atp5mc2 Micos10 Bpnt1 Card19
Fhl2 Tpt1 Alpk3 Nid2 Baat Pitpnb Rere Itgb1bp2 Lamtor2 Tmpo Fblim1 Pole4 Cavin3 Gpx3 Dusp2 Map2k1 Clcn1 Tpm4 Ddc Pabir1 Prph Cxxc5 Sh3bgr Vps29 Atp5f1d
Hnrnpf Rrad Higd2a Rai14 Col5a1 Sert1 Wls Hnrnpa1 Ppp2r1b Ppm1b Mrpl41 Bzw1 Cep85 Myadm Tardbp Chmp5 Dlc1 Banf1 Cryab Gars1 Atp5mc3 Pkp2 Cisd1 Sdhd Dlat
Penk Slc16a1 Acadvl Mrfap1 Ddit4l Scn4a Mcee Thada Ctsd Pecr Rnf114 Bgn Cops9 Pcsk6 Calm3 Sec11a Rcan2 Nptxr Adprs Timm23 Pmvk Zfand6 Nol3 Kmt5c Alas2
Gclm Trim72 Ctbp1 Phb2 Tnni3 Acox1 Eef1b2 Gatad2b Fads3 Timm17a Hk1 Snw1 Tubb5 Pkig Sorbs2 Dynll1 Paqr6 Clic4 Tubb4b LOC690109 Myl3 Kansl2 Txn1 Mrpl10 Tmem204
Hspb6 Hcfc1r1 Zeb1 Smyd2 Pmm2 Egln3 Mag Fkbp1a Tbca Sod2 Abtb2 Akr1b1 Dnpep Eef1g Mlip Mrps35 Psma1 Irx4 Pnp Ppif Nit1 Ubqln1 Fth1 Csde1 Cavin1
Ccnt2 Gnb1 Cox14 Ca14 Esd Ndufs2 Pnrc1 Tjp1 Idh3a Popdc2 Adam10 Emc6 Mdh1 Actn2 Parl Ciapin1 Uqcrh Ldb3 Eln Col6a3 Apln Acsl1 Cd36 Mpc1 Hand1
Psmd6 Immt Papss1 Gabarap Serf2 Pla2g5 Rpl39 Tsc22d4 Ddx6 Dennd5a P4hb Casq1 Mims1 Rnf10 Bri3 Canx Ppp1r9b Mrpl28 Nedd4 Anxa5 Gdi2 Rraga Ndufb5 Psma2 Ltbp4
Coa5 Snrpel1 Slc2a4 Cavin2 Mtch2 Adamts1 C17h6orf62-ps1 Fcf1 Faap24 Zfp36l1 Id3 Nrep Mrpl53 Vim Plk2 Brd2 Tpm2 Gadd45a Puf60 Ndufb11 Wdr83os Tmcc2 Fech Akap4 Mrps25
Hhatl Prpf6 Idh3g Ppp1ca Rnpep Acta2 Selenop Lage3 Bsg Uqcrc2 Prdx2 Nap1l4 Arf4 Pacsin3 Fos Btbd1 Plekhb2 Arid2 Ptgr1 Gfm1 Atp6v1c1 Slc38a2 Rpl23 Prc1 Rsad2
Inpp5a Hacd1 S100a16 Isg20l1 Mavs Atp6v1f Ybx3 Egln1 C1qbp Ptgr2 Sdhb Mrpl17 Sdcbp Rrp7a Bola3 Suclg1 Pgk1 Pcbp1 Mrps5 Aifm1 Gpc1 Tfrc Itgb1 Plxnd1 Sox18
Tuba1b Rps20 Fez2 Gja1 Ehd1 Cpd Arl8b Cdc42 Prdx1 Atp5f1c Pln Csrp3 Mrpl16 Nexn Acta1 Agl Schip1 Atp5pb Slain2 Tagln2
